Aprepitant_NCI-H661
Homo sapiens, Harmonizome dataset Tahoe Therapeutics Tahoe 100M Perturbation Atlas

Aprepitant perturbation in NCI-H661 cell line (Tahoe Therapeutics)

Set type: drug perturbation
Association: gene-drug perturbation associations by differential expression of gene following drug perturbation
Measurement: gene expression by RNA-seq

Increased expression (100):
- HNRNPA2B1 (heterogeneous nuclear ribonucleoprotein A2/B1)
- DST (dystonin)
- HNRNPU (heterogeneous nuclear ribonucleoprotein U)
- SPAG9 (sperm associated antigen 9)
- ZFAND3 (zinc finger AN1-type containing 3)
- HDAC9 (histone deacetylase 9)
- HSP90AB1 (heat shock protein 90 alpha family class B member 1)
- ANKRD33B (ankyrin repeat domain 33B)
- NFKBIA (NFKB inhibitor alpha)
- ZNF292 (zinc finger protein 292)
- SRP54 (signal recognition particle 54)
- ACSL3 (acyl-CoA synthetase long chain family member 3)
- TSC22D2 (TSC22 domain family member 2)
- COL3A1 (collagen type III alpha 1 chain)
- FNDC3B (fibronectin type III domain containing 3B)
- NCKAP1 (NCK associated protein 1)
- DYRK1A (dual specificity tyrosine phosphorylation regulated kinase 1A)
- SUPT5H (SPT5 homolog, DSIF elongation factor subunit)
- TMSB4X (thymosin beta 4 X-linked)
- MARCHF6 (membrane associated ring-CH-type finger 6)
- RAD21 (RAD21 cohesin complex component)
- KDM3A (lysine demethylase 3A)
- HSPA5 (heat shock protein family A (Hsp70) member 5)
- VAPA (VAMP associated protein A)
- ARL6IP1 (ARL6 interacting reticulophagy regulator 1)
- TPM3 (tropomyosin 3)
- FXR1 (FMR1 autosomal homolog 1)
- CALR (calreticulin)
- CDC73 (cell division cycle 73)
- NCOR1 (nuclear receptor corepressor 1)
- ITGB1 (integrin subunit beta 1)
- ADAM9 (ADAM metallopeptidase domain 9)
- HNRNPA1 (heterogeneous nuclear ribonucleoprotein A1)
- RBM39 (RNA binding motif protein 39)
- PICALM (phosphatidylinositol binding clathrin assembly protein)
- TRA2A (transformer 2 alpha homolog)
- NAMPT (nicotinamide phosphoribosyltransferase)
- PRKDC (protein kinase, DNA-activated, catalytic subunit)
- TRIO (trio Rho guanine nucleotide exchange factor)
- NAP1L1 (nucleosome assembly protein 1 like 1)
- STRN3 (striatin 3)
- KDM6A (lysine demethylase 6A)
- MB21D2 (Mab-21 domain containing 2)
- DNAJC5 (DnaJ heat shock protein family (Hsp40) member C5)
- RBPJ (recombination signal binding protein for immunoglobulin kappa J region)
- PABPC1 (poly(A) binding protein cytoplasmic 1)
- APP (amyloid beta precursor protein)
- PDGFC (platelet derived growth factor C)
- MYH9 (myosin heavy chain 9)
- THBS1 (thrombospondin 1)
- PPM1B (protein phosphatase, Mg2+/Mn2+ dependent 1B)
- MEMO1 (mediator of cell motility 1)
- PUM2 (pumilio RNA binding family member 2)
- SLC5A3 (solute carrier family 5 member 3)
- YES1 (YES proto-oncogene 1, Src family tyrosine kinase)
- STAG2 (STAG2 cohesin complex component)
- HNRNPH3 (heterogeneous nuclear ribonucleoprotein H3)
- FBXO11 (F-box protein 11)
- POLR2B (RNA polymerase II subunit B)
- YWHAE (tyrosine 3-monooxygenase/tryptophan 5-monooxygenase activation protein epsilon)
- HNRNPM (heterogeneous nuclear ribonucleoprotein M)
- ZEB2 (zinc finger E-box binding homeobox 2)
- RAB1A (RAB1A, member RAS oncogene family)
- RAD23B (RAD23 nucleotide excision repair protein B)
- KLF7 (KLF transcription factor 7)
- HYCC1 (hyccin PI4KA lipid kinase complex subunit 1)
- SERINC1 (serine incorporator 1)
- PPP4R1 (protein phosphatase 4 regulatory subunit 1)
- ROBO1 (roundabout guidance receptor 1)
- CXADR (CXADR cell adhesion molecule)
- SEMA3C (semaphorin 3C)
- COLEC11 (collectin subfamily member 11)
- HIF1A (hypoxia inducible factor 1 subunit alpha)
- PUM1 (pumilio RNA binding family member 1)
- PPP2CA (protein phosphatase 2 catalytic subunit alpha)
- EMP1 (epithelial membrane protein 1)
- FNIP1 (folliculin interacting protein 1)
- ENAH (ENAH actin regulator)
- ANXA1 (annexin A1)
- G2E3 (G2/M-phase specific E3 ubiquitin protein ligase)
- IFRD1 (interferon related developmental regulator 1)
- TLK2 (tousled like kinase 2)
- RASAL2 (RAS protein activator like 2)
- B2M (beta-2-microglobulin)
- ELF2 (E74 like ETS transcription factor 2)
- STT3B (STT3 oligosaccharyltransferase complex catalytic subunit B)
- SWAP70 (switching B cell complex subunit SWAP70)
- JUN (Jun proto-oncogene, AP-1 transcription factor subunit)
- B4GALT5 (beta-1,4-galactosyltransferase 5)
- ANXA2 (annexin A2)
- HNRNPA3 (heterogeneous nuclear ribonucleoprotein A3)
- MTF2 (metal response element binding transcription factor 2)
- FIP1L1 (factor interacting with PAPOLA and CPSF1)
- EIF3E (eukaryotic translation initiation factor 3 subunit E)
- MNAT1 (MNAT1 component of CDK activating kinase)
- TOP2A (DNA topoisomerase II alpha)
- DDX3X (DEAD-box helicase 3 X-linked)
- RHEB (Ras homolog, mTORC1 binding)
- TBC1D12 (TBC1 domain family member 12)
- HMGB2 (high mobility group box 2)

Decreased expression (100):
- TMSB10 (thymosin beta 10)
- GAPDH (glyceraldehyde-3-phosphate dehydrogenase)
- VIM (vimentin)
- CDH10 (cadherin 10)
- RPS6 (ribosomal protein S6)
- ERBB4 (erb-b2 receptor tyrosine kinase 4)
- COL11A1 (collagen type XI alpha 1 chain)
- RPLP1 (ribosomal protein lateral stalk subunit P1)
- RPS16 (ribosomal protein S16)
- POTEF (POTE ankyrin domain family member F)
- IMMP2L (inner mitochondrial membrane peptidase subunit 2)
- CDH6 (cadherin 6)
- GNAS (GNAS complex locus)
- CADM2 (cell adhesion molecule 2)
- MDK (midkine)
- CTNNA3 (catenin alpha 3)
- ACTG1 (actin gamma 1)
- PCDH9 (protocadherin 9)
- CTNNA2 (catenin alpha 2)
- FTL (ferritin light chain)
- RPS19 (ribosomal protein S19)
- RPS8 (ribosomal protein S8)
- HCN1 (hyperpolarization activated cyclic nucleotide gated potassium channel 1)
- RPL28 (ribosomal protein L28)
- RPLP0 (ribosomal protein lateral stalk subunit P0)
- RPL30 (ribosomal protein L30)
- NTM (neurotrimin)
- RPL37 (ribosomal protein L37)
- ENO1 (enolase 1)
- UACA (uveal autoantigen with coiled-coil domains and ankyrin repeats)
- HSP90AA1 (heat shock protein 90 alpha family class A member 1)
- RBMS3 (RNA binding motif single stranded interacting protein 3)
- RPS12 (ribosomal protein S12)
- RPL32 (ribosomal protein L32)
- RPL37A (ribosomal protein L37a)
- RPL11 (ribosomal protein L11)
- SIPA1L3 (signal induced proliferation associated 1 like 3)
- ZC3HAV1 (zinc finger CCCH-type containing, antiviral 1)
- PFN1 (profilin 1)
- RPS23 (ribosomal protein S23)
- RPL35A (ribosomal protein L35a)
- COL5A2 (collagen type V alpha 2 chain)
- LOC102724023 (glutamine amidotransferase class 1 domain containing 3B)
- CNRIP1 (cannabinoid receptor interacting protein 1)
- RPL23 (ribosomal protein L23)
- RPS10 (ribosomal protein S10)
- RPLP2 (ribosomal protein lateral stalk subunit P2)
- ID1 (inhibitor of DNA binding 1)
- RPS21 (ribosomal protein S21)
- PARD3B (par-3 family cell polarity regulator beta)
- BNIP3 (BCL2 interacting protein 3)
- WASF2 (WASP family member 2)
- RACK1 (receptor for activated C kinase 1)
- RPL7A (ribosomal protein L7a)
- DARS1 (aspartyl-tRNA synthetase 1)
- RPS4X (ribosomal protein S4 X-linked)
- UQCRB (ubiquinol-cytochrome c reductase binding protein)
- RPL31 (ribosomal protein L31)
- RPL19 (ribosomal protein L19)
- IARS2 (isoleucyl-tRNA synthetase 2, mitochondrial)
- CSMD3 (CUB and Sushi multiple domains 3)
- RAD51B (RAD51 paralog B)
- LDHA (lactate dehydrogenase A)
- FOXP2 (forkhead box P2)
- SRRM2 (serine/arginine repetitive matrix 2)
- LRRC4C (leucine rich repeat containing 4C)
- RPS3 (ribosomal protein S3)
- EIF4G3 (eukaryotic translation initiation factor 4 gamma 3)
- RPS13 (ribosomal protein S13)
- DOCK5 (dedicator of cytokinesis 5)
- P4HA1 (prolyl 4-hydroxylase subunit alpha 1)
- CCT4 (chaperonin containing TCP1 subunit 4)
- SIK2 (salt inducible kinase 2)
- ATP5MG (ATP synthase membrane subunit g)
- H1-0 (H1.0 linker histone)
- PRELID2 (PRELI domain containing 2)
- BMPR1A (bone morphogenetic protein receptor type 1A)
- PRTG (protogenin)
- LOC112694756 (uncharaterized LOC112694756)
- RPS24 (ribosomal protein S24)
- PLEKHA5 (pleckstrin homology domain containing A5)
- HECTD1 (HECT domain E3 ubiquitin protein ligase 1)
- RPL9 (ribosomal protein L9)
- NIPBL (NIPBL cohesin loading factor)
- CHD9 (chromodomain helicase DNA binding protein 9)
- COX6B1 (cytochrome c oxidase subunit 6B1)
- PITPNC1 (phosphatidylinositol transfer protein cytoplasmic 1)
- BPTF (bromodomain PHD finger transcription factor)
- MPP2 (MAGUK p55 scaffold protein 2)
- S100A10 (S100 calcium binding protein A10)
- TUT4 (terminal uridylyl transferase 4)
- ZFP36L1 (ZFP36 like 1 zinc finger CCCH-type)
- ZC3H15 (zinc finger CCCH-type containing 15)
- RPL36 (ribosomal protein L36)
- RPL39 (ribosomal protein L39)
- DSTN (destrin, actin depolymerizing factor)
- RPL12 (ribosomal protein L12)
- RPS25 (ribosomal protein S25)
- RPS20 (ribosomal protein S20)
- ZFP30 (ZFP30 zinc finger protein)
